Set: BRD-K13566078_BMS-345541_HS578T_3_h_1.11_um
Species: Homo sapiens
Database: Harmonizome dataset LINCS L1000 CMAP Signatures of Differentially Expressed Genes for Small Molecules
Set type: small molecule perturbation
Association: gene-small molecule associations by differential expression of gene following small molecule perturbation
Measurement: gene expression by L1000 assay

Increased expression (71):
MPO, LCN2, SST, SELENOP, GLB1L2, TGFB1, DUSP6, CD48, TMEM14B, NQO1, STEAP1, KLK11, CD40, MDK, CPM, SPON1, PDZK1IP1, GSTM3, RNASE1, PELI1, MN1, FBXO11, SPARCL1, STS, SUB1,
CLDN10, RARRES2, ITGAV, SYNM, LPAR2, DEFB1, FEZ2, COCH, LAPTM4B, NPTX2, IFIT1, IFITM3, AKR1C1, HLA-DQA1, AKR1C2, TUBB2A, CD36, HOXA5, XIST, KRT23, GSTA1, ISYNA1, 1060P11.3, VTCN1, SERPINA1,
AKR1C3, CRIP1, PRKCB, TUSC3, A2M, SULT1C2, ITM2A, OLFM4, CD74, IFI6, LYZ, WFDC2, BST2, LGALS3BP, MXRA5, MMP9, CAV2, EPHX1, LTF, DPT, ISG15

Decreased expression (37):
- ASPM (assembly factor for spindle microtubules)
- EMX2 (empty spiracles homeobox 2)
- TOPBP1 (DNA topoisomerase II binding protein 1)
- UTP14A (UTP14A small subunit processome component)
- NUP62 (nucleoporin 62)
- DDX3Y (DEAD-box helicase 3 Y-linked)
- ARID5B (AT-rich interaction domain 5B)
- KDM5D (lysine demethylase 5D)
- ZNF274 (zinc finger protein 274)
- IQGAP1 (IQ motif containing GTPase activating protein 1)
- PDE4B (phosphodiesterase 4B)
- AQP3 (aquaporin 3 (Gill blood group))
- CEMIP2 (cell migration inducing hyaluronidase 2)
- CCND1 (cyclin D1)
- CEMIP (cell migration inducing hyaluronidase 1)
- SMAGP (small cell adhesion glycoprotein)
- AURKB (aurora kinase B)
- CX3CR1 (C-X3-C motif chemokine receptor 1)
- TSPAN5 (tetraspanin 5)
- SLK (STE20 like kinase)
- GARRE1 (granule associated Rac and RHOG effector 1)
- TKTL1 (transketolase like 1)
- TBC1D31 (TBC1 domain family member 31)
- SLC38A2 (solute carrier family 38 member 2)
- TPM4 (tropomyosin 4)
- HMGA2 (high mobility group AT-hook 2)
- RSL1D1 (ribosomal L1 domain containing 1)
- IGFBP4 (insulin like growth factor binding protein 4)
- FBXW2 (F-box and WD repeat domain containing 2)
- IPO7 (importin 7)
- KRT7 (keratin 7)
- NBPF10 (NBPF member 10)
- KIF14 (kinesin family member 14)
- DKK1 (dickkopf Wnt signaling pathway inhibitor 1)
- RPL31 (ribosomal protein L31)
- GPRC5A (G protein-coupled receptor class C group 5 member A)
- SNAP25 (synaptosome associated protein 25)
